Organism: Homo sapiens
Source: Enrichr library Sciplex Drug Perturbation Signatures 2025
Set type: genes differentially expressed after treatment with a drug or compound
Resource: https://jaspar.elixir.no/

Up-regulated or higher (500):
WDR59, DICER1, DENND4C, ESR1, SEC24D, MLLT10, TFF1, TMEM131, SHANK2, RPS2, RALGAPA2, SLC7A1, CAMTA1, DCLK1, PTPN12, ELOVL7, DDX54, SRMS, NUP210L, PIF1, PI4KA, LPP, SHISA9, SEC61A1, RBBP4,
CTBP2, HUWE1, SCD, SEC23A, TMEM117, SCMH1, DENND1A, HM13, LARGE1, SREBF2, ATRNL1, COPA, MTMR4, PDIA4, DYM, EIF2S2, CNOT1, GOLGA2, HECTD1, PCBD2, JMJD1C, PTPN3, TCF12, POLR1A, SSR4,
CUX1, ANKS1B, MICU1, RAB3GAP1, FOXN3, DSCAM, ZNRF3, AK1, AHI1, PUS7, NT5C2, XBP1, CERS6, SMG6, YAF2, TTC28, USO1, AP3D1, MAST2, SPTSSB, PARP4, CENPE, FLNB, NKTR, BRAF,
CYRIB, SLC25A36, RACK1, EIF3A, MGLL, LSM14A, PROC, FTH1, ST8SIA6, ZHX3, RNF19A, RAD18, XRCC5, PPM1E, GREB1, GRHL2, ACSL3, PTPRE, LARP4B, ZFAND3, SAMD12, NRG3, MGST1, RNASE1, KCNK6,
CCDC88C, VSIG10, NFE2L2, FDPS, ATXN7, ABL2, GPC6, BAZ1A, ROCK1, PUF60, TASP1, PBRM1, MTHFD1L, ICA1, PRIM2, CLDN7, TUBB, RPRD1B, RPN2, CHPF, TCF20, PDIA3, TOB1, RBM6, SET,
GALNT11, CYB561, GOLGA4, TNPO3, GINM1, ACACA, VEZT, NAV1, SLC7A11, WDHD1, LY6E, SNRPD3, GFPT1, OSBP, CANX, POTEF, SPNS1, GMDS, MYADM, WDPCP, DNAJC10, RNF115, SNX6, MMAB, CDK5RAP2,
N4BP2L2, ZNF148, MARCHF6, PCNX1, MBOAT1, SH3D19, NOLC1, FLNA, BCAP31, ATXN2, ZNF43, STT3B, MYBL2, VGLL4, TBCK, PPP3CB, PTPRG, MDK, BCAS3, ATXN7L1, GLRA3, SPG11, PPP6R2, HSPA5, LMAN2,
ZNRF1, SVIL, KPNA3, XPO1, P4HB, NIPA1, CFAP97D1, COPE, NCAM2, FNDC3B, TBC1D5, WWOX, AGPAT3, ORAI2, DCAF4, RRBP1, DNAJC5, FBXW11, EIF4G3, GPHN, RERG, FNBP4, ANXA9, ECE1, ATP2C2,
CLASP2, MLPH, IMMP2L, KIF16B, TSPAN15, ATAD2, SCAF11, SUPT3H, SYNPO2, HYOU1, PRKCE, NUCB2, ATP11B, TMEM64, MDN1, KRT18, TUBA1B, LGALS3BP, SULF2, CAND1, NOL10, WNK1, UBE3C, AMBRA1, GPR137C,
MCCC1, ANKRD28, AGAP1, SRSF11, AUTS2, STC2, DOCK1, NXNL2, DNASE2, ANKRD11, RFX7, R3HDM2, SCAMP3, ZNF217, CTSD, SEC31A, SNX3, BCAS4, DOP1B, ILF3, TBL1X, COA1, HRNR, UBE2K, TOGARAM1,
MAGT1, CYP20A1, MICU2, GABPB1, PIK3CB, SMARCC1, WWC1, SSR3, HIVEP3, SYNE2, KDELR1, ARFGEF3, RANBP17, MYO9A, SETX, APP, FANCC, GOLGB1, ATP6AP1, SETD5, RET, MACF1, TRAK1, STX8, PDZD8,
EEFSEC, ATP9A, FBXW8, YME1L1, SYTL2, DCDC2, UBL3, ST3GAL1, MYOF, PCDH7, OXR1, UNC13B, SEC24B, NDUFS8, UCK2, UBL4A, GATAD2B, EPRS1, ARHGEF3, ITFG1, MTDH, NDUFS5, PARD3B, TMED10, ABL1,
RHEB, TMPRSS4, GALNT3, ANAPC5, STARD13, MYO5C, DDX5, RTN3, ITCH, TMEM135, CAPNS1, EPS15, HNRNPA0, ZCCHC7, ZRANB3, SMAD3, RAB11FIP3, NOTCH3, SAR1B, CLDN4, CD2AP, SEC24A, OPHN1, CCT5, NLN,
DHDDS, SLC39A11, JARID2, GTF2IRD1, NFATC2IP, MRPL1, PATJ, ADCY5, NHLRC2, KIF13B, USP32, STK39, MAP3K9, PSMD7, SHISA5, UBAP2, CEP41, ZHX2, PREX1, SARS2, BRCA1, BABAM2, PHACTR2, AP1G1, UTRN,
SLC2A1, KLHL36, MKI67, PPIB, CA12, NAV2, MARVELD3, TYK2, CRELD2, BMPR1B, HSP90B1, AARS1, TAF2, ZNF609, SCFD2, TUBB4B, USP4, CWC27, CDC42BPA, SSR2, GALNT15, RPL14, CALR, CLIP1, MAML2,
PDIA6, STXBP5, DOCK10, FOXK1, ATXN1, COL12A1, PKIB, CELSR2, SSR1, EIF5, TM7SF2, RSRC1, ZNF106, CDKAL1, FAM120A, RBM25, LARP1B, EIF5AL1, ERBB4, CLASP1, SHLD2, SLC3A2, SLC25A21, FOXO3, TMED3,
TRAPPC9, YARS1, GART, DPH6, DHTKD1, SREBF1, SPTLC2, R3HDM1, PXDN, SEC63, NR6A1, EEF1D, TRAM1, EXT1, CNOT10, PDS5A, AGR2, HDLBP, CBX5, POGZ, FOXK2, TRIO, MAP3K20, SND1, MTUS1,
KAZN, TMED2, ZMYND8, UBE2E2, TIAM1, CHCHD3, PBX1, SLC20A1, DGKH, MAST4, CHKA, PDCD6IP, CLINT1, CLOCK, DDX24, RBL1, MARK2, KMT2C, PLCB1, CREB3L2, TPD52L1, XPO6, MLEC, VAV3, RAD51B,
NSD1, AP4S1, AREG, GTF3A, DHCR24, RBPMS, LEO1, CENPF, CBX6, HMGB1, SEC13, ICE2, ZBTB11, SPRED2, PTK2, GSE1, DIP2B, SUPT16H, HSP90AB1, RNGTT, PDE8A, ZFP64, GLG1, UBR5, PTPN13,
SLCO3A1, OLA1, NANS, ASAP1, RPSA, FARSA, MAPK1, GNA14, KRI1, DTNA, UBC, PCDHB16, FAF1, PSMD1, COG5, GNPDA1, WWP1, HSPD1, GAB2, NSD2, ELAPOR1, REV3L, FAM168B, POLA1, SEC23IP

Down-regulated or lower (500):
ABAT, ABCC5, ACTG1, ACTR2, ACVR1, ADAMTS19, ADI1, ADIPOR2, ADNP, AFF4, AGPAT2, AKAP13, AKAP9, ALCAM, ANGEL1, ANK3, AP2S1, APBB2, APOD, APPBP2, APRT, ARID1A, ARID4A, ARID4B, ARL15,
ARRB1, ASAP2, ATOSA, ATP1A4, ATP1B3, ATP2B1, ATP5MJ, ATP6V0E1, ATP6V1H, ATXN7L3B, B4GALT1, BASP1, BAZ2B, BCL2, BFAR, BIRC6, BMP7, BMPR2, BOD1L1, BPTF, BRIP1, BRWD1, BTAF1, BTRC, BZW2,
CACNG4, CALCR, CAMSAP1, CARHSP1, CARM1, CASK, CASP8AP2, CBX3, CCDC170, CCNI, CCSER1, CCT4, CD24, CD59, CD9, CDC42, CDC42BPB, CDK19, CDT1, CDV3, CEMIP2, CEP192, CHD9, CHLSN, CLIC4,
CMTM8, CNKSR3, CNOT6, COG8, COL4A5, COX6C, COX8A, CPA6, CRTC3, CRYBG1, CSDE1, CSNK1A1, CSTPP1, CTNND2, CTTN, CUL3, DAAM1, DCLRE1C, DDB2, DDR1, DDX6, DHCR7, DIAPH1, DIPK2A, DNA2,
DNAJC22, DNM2, DOCK4, DPY19L4, DSPP, DSTN, DYNLL1, EEF1A2, EEF2, EFCAB14, EID1, EIF2AK2, EIF2S1, EIF4G1, ELF2, EMP2, ENO1, ENSA, EPHB4, EPS15L1, ERBB3, ESCO1, EVL, EZH2, FAM117B,
FAM91A1, FBP1, FERMT2, FGF12, FKBP5, FKBP8, FMN1, FOCAD, FRK, FUS, FXYD3, GALNT10, GALNT6, GATA3, GCC2, GFRA1, GID8, GLCCI1, GNAI2, GNAS, GPRC5A, GRB2, GULP1, GXYLT1, GYS1,
H2BC5, H3-3B, HACD2, HCK, HDGFL3, HECTD4, HIF1A, HIP1, HLA-E, HMCN1, HMGB2, HMGCS1, HNRNPC, HNRNPF, HOMER2, HS6ST3, HSBP1, HSF1, HSP90AA1, HSPA1A, HSPB1, INIP, INPP4B, IRF2BPL, IRS1,
IRX3, ITGAV, ITGB1, ITGB4, ITPRID2, JUP, KDM2A, KDM5B, KDM6A, KIAA1217, KMT2A, KMT5B, KNL1, KPNB1, KRT19, LAMP2, LDLR, LDLRAD3, LDLRAD4, LITAF, LLGL2, LMBR1, LMNA, LRBA, LRPAP1,
LRRFIP1, LYPD6B, MALRD1, MAN1A2, MAP3K13, MAP3K2, MAP3K3, MAPKAPK2, MARCHF5, MARK3, MCCC2, MCM9, MCU, MDM2, MED13, MED13L, MEF2A, MGP, MGRN1, MIDEAS, MPP7, MPZL3, MRPL13, MRTFA, MSI2,
MUSK, MXD4, MYH14, MYH9, MYL6, MZT2B, NAA50, NCKAP1, NCOA1, NCOA3, NDFIP1, NDUFV3, NEBL, NECTIN2, NFAT5, NHP2, NHS, NHSL1, NME1, NOS1AP, NPAS3, NPEPPS, NPNT, NR1D2, NR2F2,
NRBP1, NRCAM, NRIP1, NRP1, NUCKS1, NUMA1, NUP107, ODF2, OFD1, PACS1, PAFAH1B1, PAWR, PDCD4, PDXK, PDZRN3, PEAK1, PEBP1, PFDN4, PGPEP1, PHPT1, PIAS1, PICALM, PIEZO1, PIGL, PIK3C2A,
PIK3C2B, PIK3R1, PITPNC1, PKM, PKP4, PLEC, PLEKHA5, PLXDC2, PPDPF, PPHLN1, PPM1B, PPM1D, PPM1G, PPM1L, PPP1CA, PPP1R12A, PPP1R21, PPP2R3C, PPP2R5E, PPP3CA, PPP4R1, PRC1, PRDX5, PRELID1, PRICKLE2,
PRKCSH, PRPF40A, PRR11, PSEN1, PSMC5, PSPC1, PTBP3, PTOV1, PTPRK, RAB10, RAB31, RAB6A, RABEP1, RALY, RAPGEF2, RARA, RASSF8, RBL2, RBM39, RBM4, RCOR1, RDX, REEP3, RERE, RGS6,
RHOBTB3, RHOC, RIPOR3, RMND1, RNASEK, RNF10, RNF121, RNF13, RNF43, RPL12, RPL18, RPL21, RPL28, RPL29, RPL30, RPL31, RPL34, RPL35A, RPL36, RPL37A, RPL38, RPLP0, RPLP1, RPS10, RPS11,
RPS17, RPS19, RPS21, RPS25, RPS29, RPS5, RPS6, RPS7, RPS9, RSL24D1, RSU1, RUNX1, RYBP, S100A10, SACK1B, SASH1, SATB2, SCARB2, SCUBE2, SDK1, SELENBP1, SELENOI, SELENOS, SEMA3C, SENP5,
SENP6, SEPHS2, SEPTIN6, SF3B2, SFPQ, SGCG, SH3BGRL, SHROOM3, SIDT1, SIPA1L1, SKIL, SLC1A5, SLC24A3, SLC2A10, SLC38A1, SLC38A2, SLC39A6, SLC43A2, SLC9A8, SNX29, SOD1, SOS1, SP100, SPAG9, SPOPL,
SPTBN1, SPTBN2, SRGAP1, SRPK2, SRRM1, SRSF7, STK24, STK38, STRBP, STX4, SUCO, TACC1, TAF13, TAF3, TANC2, TAX1BP1, TBC1D9, TBL1XR1, TCF7L1, TCF7L2, TCFL5, TENM3, TET2, TFDP2, THBS1,
THOC7, THSD4, TJP1, TLE1, TLE5, TLK2, TM2D1, TMEM150C, TMEM164, TMEM245, TMPO, TMSB10, TNKS2, TNPO1, TNRC18, TOB2, TOM1L2, TOP2A, TOP6BL, TOR1AIP2, TPD52, TPI1, TPM1, TPM3, TPM4,
TPT1, TRAM2, TRERF1, TRIM33, TRPC4AP, TRPM7, TRPS1, TSC1, TTC19, TUBD1, TUG1, TXN2, UBA52, UBB, UBE2B, UBE2R2, UBE2Z, UBE3D, UBTD2, UBTF, UBXN7, UGCG, UIMC1, ULK1, UNC45A,
UNK, USP25, USP34, USP9X, VKORC1L1, VPS26C, VPS72, WASL, YLPM1, YWHAB, YWHAE, YWHAZ, YY1, ZBTB2, ZBTB20, ZC3H13, ZC3H14, ZMYM2, ZNF124, ZNF292, ZNF516, ZNF627, ZNF718, ZSWIM6, ZZZ3

Gene set: MCF7 ABT-737 10UM 24H
